Gene list: Evolutionarily-Conserved Wnt3 Sp5 Hydra GSE121317 9
Species: Homo sapiens
Database: Enrichr library RNAseq Automatic GEO Signatures Human
Study: GSE121317
Set type: genes differentially expressed between conditions of a GEO RNA-seq study

Up-regulated or higher (250):
HERC2 TPR SPEN RAB35 CLSTN3 BIRC6 SMG1 CSNK1G1 PRKAA2 GNAO1 SLC35E2A ERCC6L2 SLC2A3P1 LRRC37A4P UST HEATR5A MDN1 KMT2D GOLGA8R RIC1 ASTN2 REV3L AGO2 CCDC88A ARFGEF2
SUSD2 EDA UBR4 FAM3C2P LAMA1 GNRHR2P1 STEAP4 GOLGA8B IGF2R MAN1A2 AL513412.1 LYST CD37 PMS2 RP11-561C5.4 FAM228B AL109923.1 RCAN3 DICER1 IGDCC3 GOLGA8T MLLT6 ATXN1 ZSCAN20 SZT2
RP11-632K20.7 LRCH3 DSP HARBI1 RP11-438J1.1 ZNF507 PRPF18 ZNF704 SLC38A1 STIMATE-MUSTN1 RP11-1212A22.1 HYCC2 PRRC2B SMAD5 BLTP1 TANC2 CLCN3 CTD-2545G14.7 NCR3LG1 LMO7 MED1 RP11-1280N14.3 GSK3B ROCK1 TMOD2
LRIT3 KDM2A MACF1 PLXND1 CSPG4P12 TBC1D24 SPDYE16 AP000275.65 RFTN2 MAMDC4 ZBED6 PFKFB4 RP11-315D16.2 PRR14L USP34 SORL1 LONRF2 DMWD RAD54L2 RP11-5A19.5 VHL AKAP11 MYCBP2 TMEM178B MAGI3
TMEM212 ZNF397 AFDN AF011889.5 GUSBP2 AFF4 BCKDHA TAF1 MTCL2 RP4-669L17.8 CENPF EPB41 ACACB TIMM29 ZNG1A ZNF609 FNIP1 ZZEF1 ADCY10P1 KSR1 PPFIA2 CNPY4 CEP164P1 KMT2A ZNF292
SOCS7 DDI2 MIGA1 TEP1 BSN EIF4G3 SRCAP HERC2P3 SYNGAP1 DENND1A ANKRD52 CDH8 XRCC2 CELSR3 NBPF19 PBRM1 PHLDB1 ERCC6 N4BP2 DOCK7 USP24 BMS1P1 WASH5P QSER1 CICP27
MAVS CH17-472G23.4 RP11-15G8.1 PLEKHA8 ADAM10 PANK3 ULK4P1 BZW1P2 NBEAL2 ZHX3 CEP135 KIAA1671 CFAP97 CTD-2514C3.1 ZBTB37 LAMB2 RP11-108O10.8 RP11-34P13.15 ZNF445 SOS1 ZNF785 WNK1 ZCCHC14 ARHGAP21 DOCK9
ZNF417 SENP3-EIF4A1 GK5 POLK PCDH10 CTD-3074O7.11 SCRN3 KDM7A LINC00674 PEX26 CCDC183 NCOA7 STAG3L2 PRDM2 DDX17 FMC1-LUC7L2 AL513122.1 XRN1 AC109486.1 ZNF587 TEX22 DAAM2 PDE4C PPP1R9A DENND11
PARGP1 TSNARE1 ARPC4-TTLL3 OSBPL8 OBSCN SMG1P3 CICP14 BBX CBL KMT2C UBE4B RBM20 PTPRJ SRP9P1 SYNE2 TVP23C-CDRT4 TPTEP1 GTF2IP4 RP11-449H3.3 LRP1 RNF213 FYCO1 RNPC3 LPGAT1 ANKRD36
ZNF714 CEP192 DCAF5 PLEKHG5 GCC2 ARL10 ASXL2 GOLGB1 PTENP1 DUXAP9 COL27A1 CYP4V2 NPFFR1 BMS1P2 ZNF805 BAHCC1 ANKHD1 KLHL11 MTMR3 BOD1L1 RP11-12A20.6 SLX1A ZNF483 PTAR1 HERC1

Down-regulated or lower (250):
ABHD14A, ABT1, AC002398.9, AC009060.2, AC010970.2, AC112497.1, ACTB, AL513523.1, AL513523.2, ALG2, ALKBH7, AMACR, ANAPC11, ANKAR, ANKRD31, AP000304.12, ARL1, ARL6IP4, AS3MT, ASB6, ASNS, ASRGL1, ATG4D, ATG7, ATP5F1D,
ATP5IF1, ATP5MC1, ATP6V0C, ATP6V1G2-DDX39B, AUP1, BIRC5, BLOC1S4, BLVRB, BUD13, C1orf122, CAPZB, CCDC62, CDK3, CDRT4, CELP, CFAP298, CH17-64J14.4, CH507-9B2.9, CHODL, CITED4, CKB, CLPP, CMC2, CMIP, CNBD2,
CNIH3, COMTD1, COPE, CORT, COX8A, CSTB, CTC-435M10.3, CTCF, CTSL, CYC1, DAD1, DASS-161H22.6, DBNDD2, DDT, DGCR6L, DNAJC12, DPP3, EBAG9, EBPL, ECHS1, ECI1, EIF3F, ELOB, ELP5, ENY2,
ERH, FAM174C, FAM222A, FAU, FH, FUNDC1, GABARAP, GAL, GAPDH, GLRX3, GORASP1, GPX1, GPX4, GSN, GSTP1, H2AX, HES6, HOXB8, HSD17B8, IDH3G, IFT25, JTB, KCNN2, KDELR1, LA16C-306E5.2,
LLNLF-173C4.2, LOC102724594, LSM4, LSM7, LYRM1, MACROH2A1, MAF1, MANF, MIF, MIS18A, MON1A, MRPL27, MRPL38, MRPL4, MRPL58, MRPS15, MRPS21, MRPS24, MRPS26, MTFP1, MTLN, MTO1, MYLK2, NAA38, NACA,
NBL1, NDUFA2, NDUFB3, NDUFS5, NHERF2, NIPA2, NME2, NPHP3-ACAD11, NPIPB5, NR2F6, NRG4, OR7E38P, PAXX, PCBP1, PCTP, PFN1, PHB1, PIN1, PLEKHJ1, PLXNA4, POLR2E, POLR2L, PPDPF, PPP1R14B, PRDX4,
PRELID1, PRUNE2, PSMA7, PSMB7, PSMD9, PTRHD1, RAB5IF, RAB8A, RABAC1, RANBP1, RBM4, RBM42, RHEB, RHEBL1, RLIG1, RNASEH2C, RNF126, RP11-2C24.9, RP11-326A19.5, RP11-33B1.1, RP11-371A22.1, RP11-432B6.3, RP11-468E2.1, RP11-551L14.4, RP11-613M10.8,
RPL13, RPL18, RPL19, RPL21, RPL24, RPL30, RPL31, RPL35, RPL8, RPL9, RPLP0, RPP40, RPS15, RPS16, RPS19, RPS2, RPS20, RPS21, RPS23, RPS9, RTL8A, SEC22A, SELENOH, SENP3, SERTAD3,
SF3B5, SHMT2, SIX2, SLC35B1, SLX1B, SNRNP35, SNRPC, SNRPD2, SNU13, SP100, SPECC1L-ADORA2A, SRM, SSR4, STARD5, SWI5, TACO1, TAF9, TARBP2, TBCB, TECR, TEX261, TIMM10B, TIMM13, TMA7, TMBIM4,
TMED2, TMEM115, TMEM128, TOMM40, TPM1, TREX1, TRIR, TSPAN15, TUBB2A, TUBG1, TXNDC12, TXNL1, UGT3A2, ULK4P2, UQCC4, UQCR10, VTI1B, WDR73, YJU2, ZBTB14, ZBTB45P2, ZNF296, ZNF428, ZNF503, ZNF511-PRAP1
